CPC014 VCAP 6H-l-6307-10.0
Homo sapiens, Enrichr library LINCS L1000 Chem Pert

Set type: genes differentially expressed after treatment with a drug or compound
Resource: https://clue.io/

Up-regulated or higher (55):
- GTF2I (general transcription factor IIi)
- PAX8 (paired box 8)
- HLA-DMA (major histocompatibility complex, class II, DM alpha)
- MNAT1 (MNAT1 component of CDK activating kinase)
- KCNK1 (potassium two pore domain channel subfamily K member 1)
- PRDM2 (PR/SET domain 2)
- KCND3 (potassium voltage-gated channel subfamily D member 3)
- PTGDR (prostaglandin D2 receptor)
- FAM234B (family with sequence similarity 234 member B)
- ADCK2 (aarF domain containing kinase 2)
- EBF2 (EBF transcription factor 2)
- PTMA (prothymosin alpha)
- OGDH (oxoglutarate dehydrogenase)
- NPRL3 (NPR3 like, GATOR1 complex subunit)
- APPBP2 (amyloid beta precursor protein binding protein 2)
- CHD8 (chromodomain helicase DNA binding protein 8)
- PPP1R7 (protein phosphatase 1 regulatory subunit 7)
- CDC45 (cell division cycle 45)
- BNIP3L (BCL2 interacting protein 3 like)
- CDC14B (cell division cycle 14B)
- DNAJC24 (DnaJ heat shock protein family (Hsp40) member C24)
- ENPP1 (ectonucleotide pyrophosphatase/phosphodiesterase 1)
- PLXNB2 (plexin B2)
- CERS4 (ceramide synthase 4)
- ABHD4 (abhydrolase domain containing 4, N-acyl phospholipase B)
- PRDM4 (PR/SET domain 4)
- SLC25A14 (solute carrier family 25 member 14)
- SYK (spleen associated tyrosine kinase)
- AKR1C3 (aldo-keto reductase family 1 member C3)
- ZWILCH (zwilch kinetochore protein)
- ALG12 (ALG12 alpha-1,6-mannosyltransferase)
- JUN (Jun proto-oncogene, AP-1 transcription factor subunit)
- PGRMC1 (progesterone receptor membrane component 1)
- ACACA (acetyl-CoA carboxylase alpha)
- SMNDC1 (survival motor neuron domain containing 1)
- CREBBP (CREB binding lysine acetyltransferase)
- PGGT1B (protein geranylgeranyltransferase type I subunit beta)
- CAPN10 (calpain 10)
- CYP4A11 (cytochrome P450 family 4 subfamily A member 11)
- ZWINT (ZW10 interacting kinetochore protein)
- ATP5PO (ATP synthase peripheral stalk subunit OSCP)
- LMX1B (LIM homeobox transcription factor 1 beta)
- NR4A2 (nuclear receptor subfamily 4 group A member 2)
- HNRNPA3 (heterogeneous nuclear ribonucleoprotein A3)
- KIR2DS2 (killer cell immunoglobulin like receptor, two Ig domains and short cytoplasmic tail 2)
- PTPRC (protein tyrosine phosphatase receptor type C)
- CDK16 (cyclin dependent kinase 16)
- MTCL1 (microtubule crosslinking factor 1)
- XBP1 (X-box binding protein 1)
- ATP2B1 (ATPase plasma membrane Ca2+ transporting 1)
- DSTNP2 (DSTN pseudogene 2)
- ZXDC (ZXD family zinc finger C)
- GAPDH (glyceraldehyde-3-phosphate dehydrogenase)
- LPGAT1 (lysophosphatidylglycerol acyltransferase 1)
- POLE2 (DNA polymerase epsilon 2, accessory subunit)

Down-regulated or lower (59):
- AASS (aminoadipate-semialdehyde synthase)
- ACSBG1 (acyl-CoA synthetase bubblegum family member 1)
- ADAM28 (ADAM metallopeptidase domain 28)
- ADGRB3 (adhesion G protein-coupled receptor B3)
- ADGRE3 (adhesion G protein-coupled receptor E3)
- AGK (acylglycerol kinase)
- AK2 (adenylate kinase 2)
- ANGEL2 (angel homolog 2)
- ANKRD12 (ankyrin repeat domain 12)
- AOAH (acyloxyacyl hydrolase)
- APP (amyloid beta precursor protein)
- ARMC8 (armadillo repeat containing 8)
- ASPHD1 (aspartate beta-hydroxylase domain containing 1)
- ASTN1 (astrotactin 1)
- ATP2C1 (ATPase secretory pathway Ca2+ transporting 1)
- ATP6V1D (ATPase H+ transporting V1 subunit D)
- ATP6V1F (ATPase H+ transporting V1 subunit F)
- BABAM2 (BRISC and BRCA1 A complex member 2)
- CASKIN2 (CASK interacting protein 2)
- CD81 (CD81 molecule)
- CLN3 (CLN3 lysosomal/endosomal transmembrane protein, battenin)
- CLTC (clathrin heavy chain)
- CNOT4 (CCR4-NOT transcription complex subunit 4)
- COASY (Coenzyme A synthase)
- COL4A6 (collagen type IV alpha 6 chain)
- COL5A1 (collagen type V alpha 1 chain)
- DKC1 (dyskerin pseudouridine synthase 1)
- DOP1A (DOP1 leucine zipper like protein A)
- EED (embryonic ectoderm development)
- EP300 (EP300 lysine acetyltransferase)
- ERGIC3 (ERGIC and golgi 3)
- GABRG2 (gamma-aminobutyric acid type A receptor subunit gamma2)
- GAP43 (growth associated protein 43)
- GK (glycerol kinase)
- HNRNPH2 (heterogeneous nuclear ribonucleoprotein H2)
- HRK (harakiri, BCL2 interacting protein)
- ICAM3 (intercellular adhesion molecule 3)
- IGF2R (insulin like growth factor 2 receptor)
- IGFALS (insulin like growth factor binding protein acid labile subunit)
- IKBKE (inhibitor of nuclear factor kappa B kinase subunit epsilon)
- IL1B (interleukin 1 beta)
- KARS1 (lysyl-tRNA synthetase 1)
- KCNF1 (potassium voltage-gated channel modifier subfamily F member 1)
- LYRM1 (LYR motif containing 1)
- MCTP1 (multiple C2 and transmembrane domain containing 1)
- MPC2 (mitochondrial pyruvate carrier 2)
- MTERF3 (mitochondrial transcription termination factor 3)
- NPC1 (NPC intracellular cholesterol transporter 1)
- NRG1 (neuregulin 1)
- NUP93 (nucleoporin 93)
- OXCT1 (3-oxoacid CoA-transferase 1)
- PROS1 (protein S)
- PRR5 (proline rich 5)
- SNHG20 (small nucleolar RNA host gene 20)
- SORBS3 (sorbin and SH3 domain containing 3)
- TFDP1 (transcription factor Dp-1)
- ZMIZ1 (zinc finger MIZ-type containing 1)
- ZNF250 (zinc finger protein 250)
- ZNF451 (zinc finger protein 451)
